# Quetiapine

Organism: Homo sapiens
Source: Harmonizome dataset DeepCoverMOA Drug Mechanisms of Action
Set type: drug perturbation
Association: gene-small molecule associations by differential expression of gene following small molecule perturbation
Measurement: protein expression by mass spectrometry

A dibenzothiazepine that has formula C21H25N3O2S. (Chemical Entities of Biological Interest Ontology, CHEBI_8707)

High expression (99):
- DYNC2I1 (dynein 2 intermediate chain 1)
- KLHL8 (kelch like family member 8)
- FGD1 (FYVE, RhoGEF and PH domain containing 1)
- HFE (homeostatic iron regulator)
- PFKFB1 (6-phosphofructo-2-kinase/fructose-2,6-biphosphatase 1)
- TSPAN3 (tetraspanin 3)
- FBXO44 (F-box protein 44)
- MYO18B (myosin XVIIIB)
- NEMP2 (nuclear envelope integral membrane protein 2)
- SCNN1A (sodium channel epithelial 1 subunit alpha)
- KIF21B (kinesin family member 21B)
- TIMM10B (translocase of inner mitochondrial membrane 10B)
- BCO2 (beta-carotene oxygenase 2)
- GRHL1 (grainyhead like transcription factor 1)
- HGH1 (HGH1 cochaperone)
- PALB2 (partner and localizer of BRCA2)
- DMTN (dematin actin binding protein)
- PFKFB4 (6-phosphofructo-2-kinase/fructose-2,6-biphosphatase 4)
- LMO4 (LIM domain only 4)
- PROS1 (protein S)
- PEA15 (proliferation and apoptosis adaptor protein 15)
- MXRA7 (matrix remodeling associated 7)
- PTPRD (protein tyrosine phosphatase receptor type D)
- RPE (ribulose-5-phosphate-3-epimerase)
- COA4 (cytochrome c oxidase assembly factor 4 homolog)
- ANKRD22 (ankyrin repeat domain 22)
- SLC66A2 (solute carrier family 66 member 2)
- PAH (phenylalanine hydroxylase)
- TM2D3 (TM2 domain containing 3)
- PTTG1IP (PTTG1 interacting protein)
- FBRS (fibrosin)
- TFAP2C (transcription factor AP-2 gamma)
- SLC25A23 (solute carrier family 25 member 23)
- POLR2J (RNA polymerase II subunit J)
- ZNF460 (zinc finger protein 460)
- ZNF354B (zinc finger protein 354B)
- CEP68 (centrosomal protein 68)
- FZR1 (fizzy and cell division cycle 20 related 1)
- PCLO (piccolo presynaptic cytomatrix protein)
- TSTD1 (thiosulfate sulfurtransferase like domain containing 1)
- PNKD (PNKD metallo-beta-lactamase domain containing)
- UQCR10 (ubiquinol-cytochrome c reductase, complex III subunit X)
- ZNF35 (zinc finger protein 35)
- COL5A1 (collagen type V alpha 1 chain)
- MLLT6 (MLLT6, PHD finger containing)
- CR2 (complement C3d receptor 2)
- DUSP6 (dual specificity phosphatase 6)
- RNF220 (ring finger protein 220)
- BBS10 (Bardet-Biedl syndrome 10)
- PLEKHA7 (pleckstrin homology domain containing A7)
- MDP1 (magnesium dependent phosphatase 1)
- HMCN1 (hemicentin 1)
- TATDN2 (TatD DNase domain containing 2)
- UBQLN2 (ubiquilin 2)
- FAR2 (fatty acyl-CoA reductase 2)
- DOCK10 (dedicator of cytokinesis 10)
- COPRS (coordinator of PRMT5 and differentiation stimulator)
- TP53 (tumor protein p53)
- PHLDA1 (pleckstrin homology like domain family A member 1)
- ADAM21 (ADAM metallopeptidase domain 21)
- RNF185 (ring finger protein 185)
- KYAT1 (kynurenine aminotransferase 1)
- AP4S1 (adaptor related protein complex 4 subunit sigma 1)
- ZNF827 (zinc finger protein 827)
- KATNBL1 (katanin regulatory subunit B1 like 1)
- COX6B1 (cytochrome c oxidase subunit 6B1)
- IFI30 (IFI30 lysosomal thiol reductase)
- GET1 (guided entry of tail-anchored proteins factor 1)
- ZNF706 (zinc finger protein 706)
- DEDD (death effector domain containing)
- CREB3L2 (cAMP responsive element binding protein 3 like 2)
- CALU (calumenin)
- ARL8A (ARF like GTPase 8A)
- ZNF729 (zinc finger protein 729)
- F2R (coagulation factor II thrombin receptor)
- ATE1 (arginyltransferase 1)
- LAMC3 (laminin subunit gamma 3)
- CSNK1G3 (casein kinase 1 gamma 3)
- SON (SON DNA and RNA binding protein)
- INPP5J (inositol polyphosphate-5-phosphatase J)
- ERH (ERH mRNA splicing and mitosis factor)
- PFDN5 (prefoldin subunit 5)
- LGALS1 (galectin 1)
- PLPP3 (phospholipid phosphatase 3)
- M6PR (mannose-6-phosphate receptor, cation dependent)
- SEMA4D (semaphorin 4D)
- RHOQ (ras homolog family member Q)
- COX7A2 (cytochrome c oxidase subunit 7A2)
- HTT (huntingtin)
- DNAJC5 (DnaJ heat shock protein family (Hsp40) member C5)
- SERINC5 (serine incorporator 5)
- CYTH3 (cytohesin 3)
- CETN2 (centrin 2)
- CRELD1 (CRELD disulfide isomerase 1)
- CYB5A (cytochrome b5 type A)
- KDM3A (lysine demethylase 3A)
- CEBPZOS (CEBPZ opposite strand)
- MAGEA6 (MAGE family member A6)
- IL10RB (interleukin 10 receptor subunit beta)

Low expression (99):
SBSN, COL17A1, PIP, PREX1, BCOR, AZGP1, FGF19, PITX1, IGFN1, PCBD1, ZNF274, ZG16B, DOP1A, SET, TREX1, ABHD17C, DUOX1, PRX, UBE2W, HKDC1, TNNC2, ZBTB12, CFAP57, ATXN7L3B, SGSH,
FAM199X, CGRRF1, TSPAN15, PLAUR, MERTK, L1RE1, WNK2, TTC9C, TNFAIP1, USP27X, SLC39A3, SPTBN5, MAGEA2, ESAM, TMEM184C, NEBL, FBXL15, ST3GAL4, MCRIP1, MARCHF7, NPNT, STARD3NL, CCDC102A, RPL26, TPM4,
NLGN2, HIPK1, FHIP1A, PET100, SLC2A4RG, PCBD2, AP3M2, INHBA, ELMO1, MED12L, SLC43A3, GREB1, EIF5A2, SOX7, ALKBH5, USH2A, GAS2L1, TMBIM6, ZNF417, RPAIN, ATP5IF1, ST6GAL1, POLR3K, NMU, FSIP2,
SH3RF2, ATP6V1E2, GJC1, FAM241B, MED18, ZNF721, TEAD2, NEB, HTD2, VAMP8, CCS, LYST, MRPS23, GEM, BCL3, MED8, NF1, MRPS18C, NADK, PLEKHA8, CTSV, PHAF1, ASB7, COMMD2

Link: https://pubchem.ncbi.nlm.nih.gov/compound/5002
